# SLC9A1

Organism: Homo sapiens
Source: Harmonizome dataset LINCS L1000 CMAP CRISPR Knockout Consensus Signatures
Set type: gene perturbation
Association: gene-gene associations by differential expression of gene A following perturbation of gene B
Measurement: gene expression by L1000 assay

solute carrier family 9, subfamily A (NHE1, cation proton antiporter 1), member 1. This gene encodes a Na+/H+ antiporter that is a member of the solute carrier family 9. The encoded protein is a plasma membrane transporter that is expressed in the kidney and intestine. This protein plays a central role in regulating pH homeostasis, cell migration and cell volume. This protein may also be involved in tumor growth. [provided by RefSeq, Sep 2011] (NCBI Entrez Gene Database, 6548)

Increased expression (250):
CHAC1, S100A7, DNAJA3, KRT14, S100A8, NUDT9, XPO7, SERPINB2, KHDRBS3, PI3, WDR7, TSPYL5, TIMM22, SERPINB5, ZNF318, CEMIP, KLK5, PXDN, MYH10, FGFR1, TARP, LAMP3, DSP, MAL, MYBL1,
CXADR, KRT15, KLK10, PDZK1IP1, KRT1, CXCL1, SELE, ACP3, TYRP1, NVL, FABP7, HAL, DSG1, KRT5, MPO, DEFB1, TACSTD2, MPDZ, SERPINB4, CRYBG1, CDH1, KCNJ15, POPDC3, FAIM, LORICRIN,
BEX3, CRCT1, SERPINB3, GABRP, ABLIM1, AQP3, IRS2, KLK7, ANXA1, INHBA, SCUBE2, ASCL1, SPRR1B, PIK3CD, SLC6A14, TNFAIP3, PRKCQ, SARS1, CRABP1, PPBP, SOX10, PDE4B, HTRA1, DPYS, SNX7,
RNPS1, HSPA1A, IL7R, COG7, CALML5, EIF5A, PPP2R3A, CDH2, PPL, ARG1, ARL6IP1, JPT2, KDSR, ZFP36, MCAM, HOMER3, KRT6A, DEFB4A, CEBPB, RNF167, IARS2, OXTR, ATP2B4, CDH13, RFTN1,
GSPT2, ZFAND5, SPRR2B, S100A9, DEGS1, TRIM16, PTPRE, AMACR, SERPINB8, ASS1, CXCL6, BBOX1, CSTA, PRTN3, DSG3, SLC43A3, PAPPA, GLIPR1, UBE2I, RFNG, MICAL2, GULP1, PARN, TUBB6, BHMT,
TNFSF4, SDC1, GREM1, MYO1B, TMEFF1, BPHL, SLC1A1, IARS1, CX3CR1, ADGRG1, PKP1, BCL2A1, ABCA12, BTF3P11, FLRT3, CXCL5, SEMA5A, KLK13, PITX3, BBX, GLYAT, KRT6B, PKD1P1, TEX10, TFAP2C,
SERPINB7, TMEM45A, KRT2, ALCAM, SLCO3A1, CDSN, STK38, ANXA3, MYO1C, NPIPB3, SLC38A2, DDX21, SCEL, CEP70, KRT16, RHBDF1, CCT2, THBS2, LGALS3BP, TRIM29, DSC1, OXA1L, PITPNC1, CNIH4, CLEC2D,
FZD6, SLC5A6, PPIF, PDIA3, NKX2-1, MSRB1, PRUNE2, ARMCX1, MMP3, ITSN2, FCN1, SLC31A1, TMED9, THBS1, PTHLH, NPIPA1, HNRNPAB, MMP8, ASB13, SIRPA, FBXW2, WDR26, BFAR, MLANA, INHBE,
BCL11B, NARS1, AK5, ARSJ, KLK3, DIPK1A, PRRG1, KRT17, IFIT5, TRHDE, ALDH8A1, KLF2, PTGES, IPO13, NOX4, DNAJA1, SERINC3, ADO, BAMBI, FYB1, ATRAID, PSAT1, RPP40, CDC37L1, VCAN,
IPO7, CELSR2, PNPLA3, RPS26, ZFP69B, SRPK1, IL33R, CSF3R, ZBTB38, NDE1, NIBAN1, E2F3, MT1HL1, EN1, UNC13B, LAPTM4A, CREB5, GARS1, TRIM22, CYP4A11, KLRB1, KLK8, UQCRB, WARS1, LYPD3

Decreased expression (249):
SSBP2 SELENOP KRT19 TIMM17B AGR2 TPSAB1 GRIA2 KRT18 FGFR3 MDK TXLNA GLUL ENPP2 SERPINF1 C1QA CD14 C1QB DLK1 H1-2 STK26 CHKB AKR1C3 PDGFC SPRY1 TCF4
NFATC3 SPRED2 FAM3C CP HPGD PLTP PEG3 SERPINA1 LYZ SPRY2 PMP22 MGP UCP2 FUCA1 CLU ASPH SDC2 EGLN3 HOXB2 DHRS11 ARPP19 MEIS1 ADAM28 RAMP1 MYH11
ALDH1A1 TSPAN13 RNASE1 NDP LAMA5 FBLN1 MUC5B BTBD3 RAB20 PLCB1 ID1 CBX6 RHOBTB3 RCAN2 NHERF1 PCOLCE SPON1 GNA11 SUB1 CTSH SST COLEC12 PAFAH1B1 PRKCB PTGDS
CD163 HIC2 MEIS2 TSPAN5 VWF PLA2G2A ABHD3 RPS6KA5 OLFM1 LY6E TNS3 ACSL5 TNNT1 VSIG4 HEPH CD209 GPC3 ABCG1 ARHGEF3 RESF1 KANK2 CD320 BST2 S100P CCND1
IQGAP2 CFD GPX2 APOBEC3G HLA-DMB MYO5C PIR SEPTIN10 CPA3 NDNF TBC1D9 CCR1 TCTA GCNT3 DBF4 BMP4 XAF1 TGFBI MATN2 SLCO4A1 AKR7A2 TSPAN7 IGF2BP3 IGFBP2 DUSP5
APOB FCGR2A KRT20 CCND2 MYRF TBL1X LEF1 PCSK6 PI4KA ANKRD36 DICER1 SPINK1 PTPRN2 ITPR1 ABCB6 ANXA4 F13A1 CST3 DEPTOR ANPEP EOLA2 GPM6A PDLIM3 SLCO2B1 MAGEA12
PAX6 VOPP1 ENC1 NR2F1 PQBP1 RNF19B INPP5A PTGIS RGCC EOLA1 NLGN4X MAGEA3 PBX1 COX7B HBB TTR GPX3 UAP1 EIF4G1 DACH1 MECOM CDC42EP4 DES LAMA2 LHFPL2
CXCR4 PRKCZ SLC1A3 TSKU TMEM135 FBXL7 ADAMDEC1 SCGB1D2 RIN2 CCL19 PFDN4 GALNT12 OBSL1 CEACAM1 SCARB1 SCGB2A1 GRAMD4 SLC25A1 CDC20 MARCKSL1 RBM47 AFP MTA1 HOXB6 MAPK6
BAG2 ATP6V1D ABCG2 SPARCL1 CARM1 PCDH9 AZF1 FCER1G SERPING1 MS4A4A TYROBP BLNK PPFIBP2 COXFA4L2 CFH CCDC88A AEBP1 FKBP1B TGFB1 CERK TNNC1 TFF3 CAPZA2 SLC6A8 KIAA0232
CES1 MFAP4 POLR1D A2M DYNLL1 TSC22D1 RALGDS ITGB3BP RBM3 ENTPD3 TMT1A HS3ST1 MMP2 MCF2L MBOAT2 ANGPT1 EMILIN1 UNC93B1 NPTN CXCL10 EFHC1 CRIP2 PIAS3 PDLIM1

Link: https://ncbi.nlm.nih.gov/gene/6548
